# Flare-Up Process Investigating Difference GSE124389 2

Organism: Homo sapiens
Source: Enrichr library RNAseq Automatic GEO Signatures Human
Set type: genes differentially expressed between conditions of a GEO RNA-seq study

Up-regulated or higher (250):
CHST7, FBXL6, FAM193B, FBXO46, LRP3, FAAP20, SCNM1, ROM1, IGLV8-61, CCDC159, WASH2P, TCTA, NDUFB10, AC093838.4, NSMF, NT5DC2, RP13-608F4.5, MZT2B, PPM1M, ATAD3B, VKORC1, UPP1, AP1S1, LIMD2, LSM10,
TWF2, PTK7, BBLN, LGALS9B, CFAP119, RASSF1, NDUFB11, SLC39A7, POTEH, KCNK5, MED11, HMG20B, NUDT22, BATF3, EMC8, PLA2G6, CIDEB, KNDC1, TMPRSS11BNL, INSL3, DUSP2, GADD45G, FBXW5, SSU72, SELENOW,
SIRT2, SLC75A1, NSUN5, PGLS, PLEKHJ1, RPS6KB2, LPAR2, PAM16, PAXX, TSR3, NPEPL1, ZFPM1, NADSYN1, SSNA1, HTRA2, REX1BD, IL18RAP, FAM86B1, CTU1, CTC-487M23.8, RHBDD3, NDUFA11, MYPOP, RP3-347M6.1, GP1BB,
TPRA1, CTBP2P8, SSBP4, MAD2L2, MKNK1, CHMP1A, CEBPD, ARF5, POLR2E, SPSB3, FHOD1, CYP4F29P, TUBA1C, ADAP1, BORCS8-MEF2B, EXT1, SRA1, STUB1, SFRP5, DGKZ, GLYCTK, ARRDC1, ARSA, LINGO3, MIEN1,
TMEM91, TSPAN4, CRELD2, SNAI1, ARHGAP4, LY6G5C, LTB4R, SEC13, ATRAID, AUP1, UBL4A, ZNF787, ZNF668, ACAA1, TSPO, TOMM40L, RPUSD1, ZMAT5, NRSN1, RP11-34P13.16, FAM89B, MAEA, C2CD2L, POMZP3, RP11-34P13.15,
ENTREP3, NUDT16L1, FAM86C2P, TAF10, SMPD2, BAX, BRI3, SULT1A4, AIF1, PHKG2, TSNARE1, METTL26, SAP25, MAP1LC3A, COQ8B, APBB3, NOXA1, PNMA6A, PARD6A, SCAND1, LYPLA2, OVCA2, ESS2, BCKDK, MDP1,
SCN1B, TBKBP1, CITED4, COMTD1, TBC1D10C, ADRM1, SPCS2P4, STARD3, MCRIP1, CIB1, MEF2B, DUSP23, DMAC2, RP11-347C12.12, CIAO2B, TFPT, FAM50B, TMEM259, AL136097.1, PTOV1, CFAP58, LLNLF-176F2.1, TESK1, TRAPPC14, SIRT7,
NT5DC4, MRPL23, IRAK1, ZNF692, UCK1, PYCARD, IGHMBP2, ABHD17A, HBM, FSTL3, MYL5, ZNF598, MVD, PRAP1, CYC1, MRPS34, H2BC12, YIF1B, KRT8P12, TAFAZZIN, QSOX1, RP13-104F24.3, ESRRA, TRABD, RNASEH2C,
HBG2, ITGA2B, KCNK17, TMUB1, DOK4, TUSC2, TMEM161A, CAPS, R3HCC1, BORCS6, MOGS, RNF113A, YIF1A, CLPP, INO80E, AGTRAP, CPT1B, BEX3, ZNF524, VPS9D1, RP11-326A19.5, CA4, EML3, NAA10, C1orf122,
TNFRSF14, DAPK3, PTPN7, H2BC12L, TMEM120A, FTH1P8, SURF1, TMEM205, UBE2J2, THAP3, SYTL1, APBA3, CENPT, CORO7, MLST8, MRPL12, CCDC107, AIFM3, AS3MT, RP11-140L24.4, GIPC3, AC234582.1, CCND3, MUC20P1, HEXD

Down-regulated or lower (250):
ABI3BP, AC000367.1, AC004556.1, AC233755.1, ACVR2B, ADAM23, ADAM32, ADAMTSL3, ADH1B, AKAP9, AL354822.1, ALDH1L1, ANKRD12, ANKRD18A, ANKRD26, ANKRD36, ANKRD36C, ANP32E, ASH1L, ATP2C2, ATP8B1, ATRX, BANK1, BBS2, BBX,
BCL9, BDP1, BEND4, BLTP3A, BMS1P1, BNC2, BPTF, BRD10, C11orf65, C1QL3, C4orf17, C8orf44-SGK3, CCDC144A, CCDC191, CCDC7, CCDC88A, CEP126, CEP290, CEP295, CEP57L1, CETN3, CFAP54, CH17-224D4.1, CH17-224D4.2, CHRFAM7A,
CHRNA7, COL19A1, COL28A1, CTD-3105H18.14, CTD-3214H19.16, CYP46A1, DENND4C, DIP2C, DIRAS1, DNAJC10, DNAJC24, DPY19L2, DSP, DSTNP1, DYNLT2, DZIP3, EFHC1, EMC3-AS1, EML5, ENOX2, ERGIC2, ERLIN2, ESF1, FABP4, FAS,
FBXL2, FBXO15, FGD6, FGFR2, FRG1KP, FSTL4, FZD6, GANC, GCC2, GDNF, GEN1, GOLGA4, GOLGA8J, GPAM, H1-0, HMBOX1, IFT80, IFT88, IGKV1-39, INTS6, IQGAP2, KLHL14, KLHL15, KLHL27, KMO,
KMT2C, LATS1, LIPA, LNX2, LRIF1, LRP6, LRRC36, MAP9, MEGF11, MIS18BP1, MMS22L, MPP7, MPV17L, MRPL47, MTDH, MTRFR, NADK2, NBEAL1, NEK4, NEK6, NEMF, NIPSNAP3B, NKTR, NOPCHAP1, NPIPB9,
OR2A7, PAPSS1, PCDH9, PFDN4, PFN1P2, PHACTR3, PHEX, PHIP, PPIG, PRH1-PRR4, PRICKLE1, PRP4K, PURA, PXDN, RAB3IP, RAD50, RADX, RBIS, RBM11, RBM44, RGPD5, RGS17, RNPC3, RP11-124L9.1, RP11-124L9.6,
RP11-157L3.11, RP11-173A8.2, RP11-226E21.4, RP11-277P12.6, RP11-353N4.5, RP11-356C4.6, RP11-402J7.2, RP11-474D14.2, RP11-484D2.3, RP11-50E11.2, RP11-536L3.4, RP11-678L1.1, RP11-701H24.9, RP11-82O19.2, RP11-835E18.4, RP13-93L13.1, RP4-701O16.5, RPAP2, RPS15AP10, RSF1, RUFY2, SCAI, SCAPER, SEPTIN10, SHPRH,
SHTN1, SKIL, SKP2, SLC16A7, SLC35F4, SLC51B, SLC68A2P, SLK, SMG1P1, SMG1P5, SMN1, SOWAHC, SPA17, SPAAR, SPDYE11, SPDYE9, SPTLC3, SRSF12, ST6GALNAC1, SUMO2P19, SYT15, TAB3, TAS2R4, TBC1D12, TBC1D9,
TERF1, TEX35, TIAM1, TLCD1, TMEM209, TMEM220, TNRC6B, TOGARAM1, TPRXL, TRAPPC13, TREML5P, TUBG1P, UBE2Q2P2, ULK4P2, USF3, USP45, UTP23, VSIG8, WFDC11, XPO1, YY2, ZBTB10, ZBTB20, ZC3H6, ZDHHC21,
ZHX1, ZKSCAN2, ZKSCAN8P1, ZMYM5, ZNF268, ZNF280B, ZNF285, ZNF292, ZNF302, ZNF37A, ZNF415, ZNF441, ZNF471, ZNF480, ZNF491, ZNF563, ZNF658, ZNF665, ZNF681, ZNF702P, ZNF81, ZNF879, ZNF883, ZNF891, ZRSR2P1

Study: GSE124389
